Organism: Homo sapiens
Source: Enrichr library RNAseq Automatic GEO Signatures Human
Set type: genes differentially expressed between conditions of a GEO RNA-seq study

Up-regulated or higher (250):
AMIGO2, BTN3A2, CRISP3, H2BC8, MAP3K13, PARP14, GNPNAT1, DTX3L, MTRNR2L11, ATP6V1B2, IL18, CASP1, TRIM5, HMGCS1, TRIM38, PLEKHB1, S100A9, IFIH1, MTRNR2L8, ZBTB5, AQP3, TBCEL, CLCN4, RORC, ANKRD34A,
IGSF3, TAB3, C3orf52, L1CAM, TRERF1, GGCT, ZC3H10, ELL3, TIMMDC1, IGBP1, CROT, GRHL3, PARP10, CYFIP2, FITM2, BTN3A3, AMOTL2, H2AC18, RCAN1, OLR1, DAPP1, CSF2RA, H2BC21, H2BC18, MTRNR2L1,
GEM, SLC41A3, SERINC5, DDX60, TACC1, SLC9A8, ACSL1, WASHC4, ARSD, RNASEL, KMO, COL12A1, H2AC6, ERBB3, UQCC6, SETD7, H2BC4, ACSS1, OASL, APOL2, CD55, SLITRK5, CCL2, GBP2, ATP6V0A1,
ZNF587B, OR8G5, ITPR1, EFR3A, LITAF, NEB, UHMK1, EFEMP1, ANXA1, MACC1, ABCC5, STEAP1, PRICKLE2, GGPS1, GOLGA7B, EFNB2, RRAGD, TMEM45B, ABCB6, JUN, CASP4, CEP15, RFX5, PTK2, BEX2,
ARMCX3, FASTKD5, CARNMT1, PRAME, DUSP8, SPTLC3, H1-2, FLVCR2, CBL, BTN2A2, USP54, CYP4Z2P, TMEM106A, ALOX15, CKMT1B, C9orf72, MYO1B, MCAM, KRT80, ZC3H12A, LIPH, SLC35A5, NECTIN4, CCPG1, SLC50A1,
GASK1B, PSMB9, FAT1, OSTM1, CLTCL1, IFIT2, SELENBP1, PLS1, EIF2B5, CREB3L4, ERAP2, RP11-680E19.1, UBE2L6, SECISBP2, RAB9A, MAPK6, LMLN, CDKN2B, IFIT1, TRIM34, ELL2, ANXA9, TRIM21, SAA1, RNF144B,
EDN1, ALDH3B1, ITGA2, RELL2, DDX60L, ENPP5, DUSP3, FRK, SLC7A8, HSPB8, TRIB1, XXBAC-BPG246D15.9, FERMT1, CKMT1A, AREL1, PLK2, GBP1, PARP9, RIGI, SPRYD4, CFB, SAMD9L, FNDC3A, TLR3, SCCPDH,
PFKM, TRANK1, TNFAIP3, USP2, ANXA2, LIPA, MAPK8IP2, ZNF605, TRIM29, OAS1, CDH1, OPTN, MTRNR2L12, LCP1, SPRING1, DISP2, EPGN, ITGB6, PDHX, HILPDA, C9orf152, GTF2IRD2B, PAWR, LUM, GPNMB,
GALNT6, RDH16, SCYL3, STAT6, FLRT3, IRF9, VPS33A, LAMB2, USP18, SGPL1, RND3, KAT14, NIPAL3, ANXA3, TUFT1, TGFB3, SLC11A2, NTN4, EGLN3, GPR180, ERAP1, MYL12B, TNFSF10, MTUS1, TSPAN31,
GDAP1, RBMS2, MAPK8IP1, MAPRE2, SYP, ARHGEF37, GLRX, APOL6, DST, S100A8, IFIT3, CPOX, PHF11, ACTA2, SAMD9, PCMTD1, IFIT5, ENC1, CCN1, NBN, H4C8, PSMB8, XAF1, BIRC3, CREM

Down-regulated or lower (250):
ACACA, ACBD7, ACLY, ADAMTS15, AFF3, AGAP1, AGR2, AIF1L, AIRIM, AMZ1, ANKIB1, ANKRD52, ANLN, APBB2, ARF3, ARHGAP11A, ARID2, ARL6IP1, ARPC5, ASF1B, ATF5, ATP10A, AUTS2, BICD2, CA8,
CACNG4, CADM1, CALM3, CASK, CBFA2T3, CCNB1, CDC20, CDCA8, CDK2, CDK8, CDV3, CELSR1, CENPA, CEP55, CFAP20, CFDP1, CIT, CKAP4, CLDN1, CMTM6, CORO1C, COX7A2, CRK, CSTPP1, CTDSP2,
CXCL12, CYP1B1, DCAF7, DDAH1, DDAH2, DHX33, DMD, DNAJC8, DOCK9, DPM2, DYNC1LI2, E2F7, EAF1, EGFR, ELAVL1, ERI2, ESR1, ESYT2, EZH2, FAF1, FAM117A, FHL2, FKBP4, FN1, FN3KRP,
FOXN3, FSTL1, FTL, GAS2L3, GLUL, GOSR1, GPC6, GRB10, GRHL2, GRIK3, GRIK4, H2AX, HAX1, HMGB2, HNRNPAB, IGF1R, IGFBP4, INSIG1, IPO5, ITPRIPL2, JPH1, KCNK6, KCTD1, KCTD5, KDELR3,
KIF20A, KIF23, KIF3B, KNL1, LARGE1, LASP1, LHFPL6, LRIG1, LRP8, LRRN3, LTBP1, MAP2K1, MARVELD1, MCFD2, MCM6, MELK, MGAT5, MICB, MKI67, MREG, MRPS6, MTCL2, MYB, MYO1D, NAGA,
NCAM2, NCAPD3, NCOA6, NIBAN1, NME4, NOTCH2, NR2F6, NSD2, NT5DC1, NUP210, NXPH3, OLFM1, OSTC, PACSIN1, PBK, PBX2, PBX3, PCYT1A, PDXP, PDZK1, PFKFB3, PGAM1, PGAM5, PHF19, PHGDH,
PHLPP2, PIK3C2A, PKP4, PLAGL2, PLK1, POLR1B, PPIB, PPP2R1B, PPP2R2C, PPP6R3, PRC1, PRDX6, PRKAR2A, PRKCE, PRLR, PTBP1, PTBP3, PTEN, PTMA, PTPMT1, PTPN1, PTPN9, R3HDM2, RAB11FIP4, RAB14,
RAB5C, RAB7A, RAC1, RAD54L, RAI14, RALA, RBIS, RBM24, RBM47, RNF145, RNF168, RNF4, ROBO1, RORB, RRN3, RSU1, RTN4RL1, SACK1D, SATB1, SCFD2, SEPHS2, SEPTIN7, SERPINA6, SERPINH1, SERTAD4,
SF3B4, SFPQ, SH3D19, SLBP, SLC24A3, SLC25A39, SLC35F2, SLC39A11, SMARCD1, SNX24, SPAG5, SPTBN1, SRP9, SRPRA, SRXN1, STAU1, STC2, SUMO2, SUMO3, SUZ12, TAB2, TASOR2, TERF2IP, TGFA, THBS1,
THRB, THSD4, TICRR, TMOD3, TOB1, TOP2A, TPX2, TRIL, TRPS1, TUBA1B, UBE2C, UBE2Q1, UBQLN1, UBR7, UTP3, VASH2, VKORC1L1, WASHC5, XBP1, XPO7, XXYLT1, XYLT1, ZNF609, ZNF704, ZNF778

Gene set: Effects Hotair Rnai T47D GSE119511 1
Study: GSE119511
